# CPC012 VCAP 6H-np-004527-10.0

Organism: Homo sapiens
Source: Enrichr library LINCS L1000 Chem Pert
Set type: genes differentially expressed after treatment with a drug or compound
Resource: https://clue.io/

Up-regulated or higher (6):
ALDOA FOXO3 HADHB CCL19 ALDH9A1 CLEC1B

Down-regulated or lower (27):
- AGER (advanced glycosylation end-product specific receptor)
- ALDH7A1 (aldehyde dehydrogenase 7 family member A1)
- ALMS1 (ALMS1 centrosome and basal body associated protein)
- ALOX5AP (arachidonate 5-lipoxygenase activating protein)
- ATP8A1 (ATPase phospholipid transporting 8A1)
- BAHCC1 (BAH domain and coiled-coil containing 1)
- BBIP1 (BBSome interacting protein 1)
- CDC14B (cell division cycle 14B)
- CEP170 (centrosomal protein 170)
- CLEC7A (C-type lectin domain containing 7A)
- COCH (cochlin)
- CPOX (coproporphyrinogen oxidase)
- DPF2 (double PHD fingers 2)
- ENPP1 (ectonucleotide pyrophosphatase/phosphodiesterase 1)
- GNA15 (G protein subunit alpha 15)
- GUF1 (GTP binding elongation factor GUF1)
- HNRNPA3 (heterogeneous nuclear ribonucleoprotein A3)
- HUS1 (HUS1 checkpoint clamp component)
- IL22RA1 (interleukin 22 receptor subunit alpha 1)
- LPCAT4 (lysophosphatidylcholine acyltransferase 4)
- MFNG (MFNG O-fucosylpeptide 3-beta-N-acetylglucosaminyltransferase)
- NPR2 (natriuretic peptide receptor 2)
- NRG1 (neuregulin 1)
- RADX (RPA1 related single stranded DNA binding protein, X-linked)
- ST8SIA3 (ST8 alpha-N-acetyl-neuraminide alpha-2,8-sialyltransferase 3)
- TCF12 (transcription factor 12)
- WWOX (WW domain containing oxidoreductase)
